CRCGN016_MCF10A.WT.HP_24H:I23
Homo sapiens, Harmonizome dataset Carcinogenome Chemical Perturbation Carcinogenicity Signatures

succinic anhydride 33.82 um perturbation at 24 h in MCF10A.WT.HP (Carcinogenome)

Set type: small molecule perturbation
Association: gene-small molecule perturbation associations by differential expression of gene following small molecule perturbation
Measurement: gene expression by L1000 assay

Increased expression (12):
ADO AGR2 IKBKE DCUN1D4 TSPAN6 ABHD4 ALOX15 NRBF2 TBC1D12 DCHS2 TBC1D9B ATP9B

Decreased expression (17):
- SLC35F2 (solute carrier family 35 member F2)
- CBR3 (carbonyl reductase 3)
- MTERF3 (mitochondrial transcription termination factor 3)
- DERA (deoxyribose-phosphate aldolase)
- HEATR1 (HEAT repeat containing 1)
- KIF14 (kinesin family member 14)
- SNCA (synuclein alpha)
- MT1X (metallothionein 1X)
- BASP1 (brain abundant membrane attached signal protein 1)
- TIPARP (TCDD inducible poly(ADP-ribose) polymerase)
- CCNH (cyclin H)
- EVA1B (eva-1 homolog B)
- TOMM34 (translocase of outer mitochondrial membrane 34)
- PIK3C2B (phosphatidylinositol-4-phosphate 3-kinase catalytic subunit type 2 beta)
- VAMP5 (vesicle associated membrane protein 5)
- SRFBP1 (serum response factor binding protein 1)
- SRSF4 (serine and arginine rich splicing factor 4)
